SRSF11
Homo sapiens, CM4AI KOLF21J CRISPRi Gene Perturbation Atlas, Harmonizome

Up-regulated genes (216):
AADACL3, ABO, ADAM21, ADAMTSL2, ADGRD1, ADRB1, AGER, AHSG, AKR1C2, ANKRD24, ANKRD65, ANXA13, APBB1IP, ARHGAP39, ARMCX5-GPRASP2, ATP6V0B, B3GALT2, B3GNT3, BANF2, BGN, BTBD8, BTC, BTN1A1, C17orf78, C1QBP,
CARD19, CCDC154, CCNA2, CCR8, CD34, CD3E, CD53, CD69, CH25H, CLDN5, CLUL1, CNGA4, CNR1, COL9A2, COLEC10, COPA, COX7A1, CRYAA, CYP4Z1, CYS1, DAO, DHH, DHX40, DKKL1, DMGDH,
DMTN, DNAAF6, DNAH6, DNAJC22, DND1, DPRX, DPYSL4, DRC5, DUXB, EFCC1, EPO, EPPIN, ERVV-1, ERVW-1, EZH2, FAM131C, FAM180A, FAM187B, FAM209B, FER, FGF18, FGF21, FKBP6, GBP1, GBP6,
GFY, GPR26, GTSF1, HBA1, HHEX, HMX3, HTR1F, IDUA, IFI30, IFIT2, IL22RA1, ITGB3BP, KANK2, KAZALD1, KCNA2, KCNA5, KCNA7, KCNJ9, KLK7, KNG1, LAMA5, LBX2, LIPJ, LOC114841035, LPAR5,
LPO, LRCOL1, LRRC74B, LRRK2, LY6G6D, MAP3K1, MAPK15, MDFIC2, METTL26, MMP13, MORN2, MPP4, MS4A5, MS4A6E, MUCL1, MVK, MYO1G, NAT16, NCKAP1L, NDRG1, NDST4, NEUROD1, NOD2, NOXO1, NUTM2B,
OC90, OR2AG1, OR52N2, PADI1, PAX5, PCDH10, PDCD11, PGM5, PIK3C2G, PITX2, PLAGL1, PLPP3, PMPCB, PODN, PON1, POU2AF1, PRM1, PROX2, PROZ, PRRT1B, PSMC4, PTGER2, PTPRR, PTRH2, RAB26,
RASAL1, RASL10B, REXO5, RFX8, RPL34, RSPH1, RSPO1, RTL1, RTN4RL1, RYR2, SAMD11, SDR16C5, SDSL, SERBP1, SERPINA11, SERPINB9, SFN, SIGLEC5, SIVA1, SLC28A1, SLC6A18, SMIM45, SOD2, SOST, SPATS1,
SPINT3, SPINT4, SRXN1, SSC4D, STAM2, SYT5, TAC4, TAF4, TAF7L, TBC1D3L, TBX4, TEX101, TEX52, TMCO2, TMEM106C, TMEM127, TMEM231, TMPRSS6, TP53AIP1, TREH, TRIM15, TRPM1, TRUB2, TSKS, TTC39B,
TUBA4B, TXNDC8, UGT1A8, VMAC, WARS1, WDR87, WFDC8, WNT7B, YWHAZ, ZAR1, ZAR1L, ZBBX, ZC3H11B, ZFAND4, ZNF677, ZNF804B
